Organism: Homo sapiens
Source: Harmonizome dataset LINCS L1000 CMAP CRISPR Knockout Consensus Signatures
Set type: gene perturbation
Association: gene-gene associations by differential expression of gene A following perturbation of gene B
Measurement: gene expression by L1000 assay

Increased expression (250):
HSPA1A, CFB, DNAJA3, NIBAN1, CPE, ZNF91, AZGP1, F3, PLK2, SERPING1, ORM1, ALB, EIF5A, APOB, AHSG, KRT18, FST, TACSTD2, XIC, APOA1, RTN2, TIMP1, AMBP, APOA2, CILP,
FRY, CITED2, THBS4, NUPR1, RARRES2, C3, LSM5, THBS2, CRP, ANXA3, CLU, EPHX1, BIK, LIMCH1, CXCL9, NEAT1, MAFB, TRIB3, MBL2, BRD2, LGALS3BP, GAREM1, GPNMB, APOH, SLC43A3,
CPM, PRDX2, C4BPA, FOLR1, FN1, MID1IP1, STIP1, S100A11, MGLL, IGFBP2, ADIRF, MMP2, MYC, GNA11, BRD4, IFIT3, RBPMS, TMEM176B, ITIH2, AKR1C2, PXDN, F13A1, TUBA4A, SLC7A8, AKR1C1,
BCAT2, PHLDA1, H1-0, DEPP1, RGS16, MGRN1, ACTN1, PLAAT3, DYNLL1, YTHDF1, MB, PPP1R15A, RUNX1, ETS2, RNF167, EXT1, MAOB, PHACTR2, CEBPB, GARS1, EFNA1, PLBD1, IFI27, CEBPA, PLEKHM1,
ARG1, PDGFRL, MITF, CD163, C1R, KRT23, IL32, TIMM22, GUCY1A1, MAF, TCN1, FGA, SKIC2, LYZ, SLIT2, CRK, KLK11, ITIH3, CXCL10, CDC34, TNS1, SOWAHC, CYP4B1, RGS5, ASGR2,
CX3CR1, MTUS1, AMOTL2, PDZD2, TTR, ABAT, C1S, RYBP, NBPF10, ELOB, CTDSPL, PMM2, GMPR, PKM, NCOA3, AGT, IFI16, HSPB8, GPX3, CYBB, DSE, SAA4, CNTN1, S100A4, BMP4,
CGA, SLPI, NFE2, PPP2CB, ANPEP, RGL1, KMT5B, BHMT2, SLCO3A1, ARHGAP29, SERPINA1, ADCY9, VNN1, HMOX1, CST3, SOX9, ACTN4, CADM1, AFP, RAP1GAP2, BST2, SERPINC1, RHOBTB3, ANKRD11, FOSB,
PDPK1, TNFAIP6, RRAGC, KRAS, HYOU1, CCL20, WDR13, C3AR1, CAVIN1, NPIPA1, MAEA, TENT5A, BTG2, ZNF512B, CNOT7, MT1E, MS4A4A, POLR2D, IPO9, KDM6B, MN1, CSRP1, ITGAM, IL6ST, KIF5B,
ZNF160, BEX3, SPON2, PDXDC1, CFI, CP, XPO7, NOP2, HMGCS1, CISH, CHMP4A, RCBTB2, PPL, LEPROT, HSPA5, C4BPB, KLF2, PKD1P1, CTSL, DHRS2, OSMR, GDF15, CFH, KLF6, LGALS3,
FILIP1L, LMO2, ALOX5AP, L1CAM, PHC2, GAS6, PCDH17, ATP2B2, CHD4, ZFP36L1, IGF1R, C2, NNMT, TSC22D2, NINJ2, RAB8A, LUM, F2, INHBE, NEFH, TNFSF10, QPRT, PXDC1, SCAND1, MS4A3

Decreased expression (250):
RPS4Y1, GJA1, SLC26A3, HOPX, HPGD, FABP7, S100A7, KRT20, EIF1AY, CDCA4, NEBL, CLCA1, LXN, ECI2, MAP2K6, UGT2B17, CETN2, SPA17, MEF2C, RPS5, DDHD2, LRRN3, KDM5D, SATB2, PEX2,
CYP1B1, SI, TBC1D31, MARCKSL1, GSTA4, ACSF2, KRT6A, RARRES1, CHPT1, MMP12, CLDN8, EAF2, CRIP1, B4GALT6, KRT81, AGR2, SIRT3, NRN1, ALDH5A1, CCN2, CEACAM5, TIMM9, SLC1A1, MS4A12, MPC2,
DRC9, CCR7, RHOA, SNAP25, KCNN2, MOXD1, AOC1, ZNF226, PRKCA, CD96, CEACAM7, ITM2C, ADAM28, TMEM38B, CHGB, SPON1, SDHAF3, TLCD3A, ZG16, LMO3, ADAMDEC1, SIDT1, VLDLR, TSPAN13, NUDT11,
PSIP1, LEFTY1, CLCA4, DLD, CA4, POSTN, AKAP7, GPA33, DHRS11, MALL, NAMPT, SRC, FAM3C, TMEM168, HLA-DOB, MUC2, SLC25A46, STEAP1, ENO2, BAALC, S100B, SAR1B, HEPH, STAT4, CDH17,
PLGRKT, TNFRSF17, FOXG1, CDC42EP3, DMAC2L, TXNDC9, BANK1, ID3, NTRK2, NPY1R, GUCA2A, PLK1, ARPP19, CHEK1, EAPP, MEP1A, RGS10, MMP1, FERMT1, FEZ2, ACTR6, NFE2L2, LRRC19, CXCL13, EDNRB,
PIP5K1B, MS4A1, BUB3, FCGBP, SPINK5, TDP1, ARL14, SERPINI1, FAM162A, POU4F1, CNOT8, SPAG1, PTPRN2, LIPT1, SPCS1, NTS, LY6D, FXYD3, FABP1, LACTB2, RCN2, TMEM100, PLS1, CXCL5, TBX2,
LRP4, MYBL1, SRGN, STK10, CYP24A1, RCAN1, PAMR1, RPP40, SLC5A6, GABRA5, ZNF204P, SULT1B1, POLG2, MREG, CRIPT, TLK1, PDCD4, HMGN4, PPP2R5C, WWOX, LZTFL1, PRR5L, MUC5B, SERPINB9, CST6,
ACYP1, PBX1, ZFAND1, FAM30A, USH1C, BHLHE41, MDK, KCNJ16, B3GNT1, E2F5, ZNF451, ARL3, PUF60, PDE4B, PTCH1, ANOS1, SLC26A2, SLAMF1, ZNF185, COPS4, NQO1, SRI, SRPX, KCNN4, SLC30A9,
XYLT1, HLTF, TM4SF20, ACP6, ACTA2, TPM2, CLIC5, CRYL1, SPRR1B, GPM6B, CD48, FPGT, FAR2, SLC4A4, ZNF277, HIBCH, CTNNA2, NEK4, PRELID3B, DDX3Y, COA1, COL4A6, NME4, SH3BGR, ELOVL5,
ADAM19, POPDC3, GPM6A, PIGB, IFT74, AQP4, TCTN1, LY86, DNAJC24, DLEU1, LPXN, CALML4, LSM1, BNIP3L, ACE2, PCK1, HMMR, NIPSNAP2, UPK1B, ADPRM, CCNG1, BRINP3, GSTO1, PMP2, LY75

Gene list: SHMT1
serine hydroxymethyltransferase 1 (soluble). This gene encodes the cytosolic form of serine hydroxymethyltransferase, a pyridoxal phosphate-containing enzyme that catalyzes the reversible conversion of serine and tetrahydrofolate to glycine and 5,10-methylene tetrahydrofolate. This reaction provides one-carbon units for synthesis of methionine, thymidylate, and purines in the cytoplasm. This gene is located within the Smith-Magenis syndrome region on chromosome 17. A pseudogene of this gene is located on the short arm of chromosome 1. Alternative splicing results in multiple transcript variants. [provided by RefSeq, Aug 2013] (NCBI Entrez Gene Database, 6470)
Link: https://ncbi.nlm.nih.gov/gene/6470
